Organism: Homo sapiens
Source: Enrichr library LINCS L1000 Chem Pert
Set type: genes differentially expressed after treatment with a drug or compound
Resource: https://clue.io/

Up-regulated or higher (32):
- NPM1 (nucleophosmin 1)
- OGDH (oxoglutarate dehydrogenase)
- SHTN1 (shootin 1)
- DLEC1 (DLEC1 cilia and flagella associated protein)
- ITGBL1 (integrin subunit beta like 1)
- NOX4 (NADPH oxidase 4)
- COL18A1 (collagen type XVIII alpha 1 chain)
- FAM53B (family with sequence similarity 53 member B)
- KRT31 (keratin 31)
- NR0B1 (nuclear receptor subfamily 0 group B member 1)
- APEH (acylaminoacyl-peptide hydrolase)
- NCR3 (natural cytotoxicity triggering receptor 3)
- HUS1 (HUS1 checkpoint clamp component)
- CTRB2 (chymotrypsinogen B2)
- NRXN2 (neurexin 2)
- ZWINT (ZW10 interacting kinetochore protein)
- ATOSB (atos homolog B)
- PYCR3 (pyrroline-5-carboxylate reductase 3)
- PPIA (peptidylprolyl isomerase A)
- PIGF (phosphatidylinositol glycan anchor biosynthesis class F)
- KDELR2 (KDEL endoplasmic reticulum protein retention receptor 2)
- CALU (calumenin)
- IFT74 (intraflagellar transport 74)
- HAB1
- CORO1A (coronin 1A)
- ALOX5AP (arachidonate 5-lipoxygenase activating protein)
- ODR4 (odr-4 GPCR localization factor homolog)
- NR0B2 (nuclear receptor subfamily 0 group B member 2)
- IFT122 (intraflagellar transport 122)
- ARFGAP1 (ARF GTPase activating protein 1)
- PRKCQ (protein kinase C theta)
- RRAGA (Ras related GTP binding A)

Down-regulated or lower (37):
ABHD5, AIMP2, AKIRIN2-AS1, AKT1, ALPL, ANK2, AP3D1, ARHGAP25, ARHGAP33, ATXN2L, BABAM2, BIN1, BOP1, CDK10, CDKN1C, CENPM, CEP97, CLDN7, CREB1, CYP1A1, DENR, DPT, EIF3M, FAM50A, GATA3,
GSDME, HLF, HLTF, KDSR, MYBL2, PCM1, PHKG2, PSMD9, RBM6, RRP1B, SKIC2, SQOR

Gene set: CPC009 HA1E 6H-BRD-A98444709-10.0
